Set: L-Thyroxine (sodium salt pentahydrate)_SK-MEL-2
Species: Homo sapiens
Database: Harmonizome dataset Tahoe Therapeutics Tahoe 100M Perturbation Atlas
Description: L-Thyroxine (sodium salt pentahydrate) perturbation in SK-MEL-2 cell line (Tahoe Therapeutics)
Set type: drug perturbation
Association: gene-drug perturbation associations by differential expression of gene following drug perturbation
Measurement: gene expression by RNA-seq

Increased expression (100):
- AKAP12 (A-kinase anchoring protein 12)
- GBE1 (1,4-alpha-glucan branching enzyme 1)
- NRG3 (neuregulin 3)
- NLGN1 (neuroligin 1)
- IMMP2L (inner mitochondrial membrane peptidase subunit 2)
- LINGO2 (leucine rich repeat and Ig domain containing 2)
- FNDC3B (fibronectin type III domain containing 3B)
- DST (dystonin)
- PPFIA1 (PPFI scaffold protein A1)
- FMNL2 (formin like 2)
- MAGI2 (membrane associated guanylate kinase, WW and PDZ domain containing 2)
- FRMD4A (FERM domain containing 4A)
- RAD51B (RAD51 paralog B)
- ASPH (aspartate beta-hydroxylase)
- KAZN (kazrin, periplakin interacting protein)
- MSI2 (musashi RNA binding protein 2)
- MARCHF1 (membrane associated ring-CH-type finger 1)
- DIAPH2 (diaphanous related formin 2)
- FMN1 (formin 1)
- SLC39A11 (solute carrier family 39 member 11)
- MAML3 (mastermind like transcriptional coactivator 3)
- TAS2R14 (taste 2 receptor member 14)
- PPFIBP1 (PPFIB scaffold protein 1)
- FHIT (fragile histidine triad diadenosine triphosphatase)
- PTPRM (protein tyrosine phosphatase receptor type M)
- TENM3 (teneurin transmembrane protein 3)
- ITPR1 (inositol 1,4,5-trisphosphate receptor type 1)
- CHST11 (carbohydrate sulfotransferase 11)
- LSAMP (limbic system associated membrane protein)
- HSP90AB1 (heat shock protein 90 alpha family class B member 1)
- SMG1 (SMG1 nonsense mediated mRNA decay associated PI3K related kinase)
- SPAG9 (sperm associated antigen 9)
- EHBP1 (EH domain binding protein 1)
- EP300 (EP300 lysine acetyltransferase)
- CFAP20DC (CFAP20 domain containing)
- MEF2A (myocyte enhancer factor 2A)
- SIPA1L1 (signal induced proliferation associated 1 like 1)
- RBMS3 (RNA binding motif single stranded interacting protein 3)
- TBC1D22A (TBC1 domain family member 22A)
- ST3GAL6 (ST3 beta-galactoside alpha-2,3-sialyltransferase 6)
- DLGAP1 (DLG associated protein 1)
- HNRNPA2B1 (heterogeneous nuclear ribonucleoprotein A2/B1)
- LRMDA (leucine rich melanocyte differentiation associated)
- LAMP2 (lysosome associated membrane protein 2)
- ARB2A (ARB2 cotranscriptional regulator A)
- KCNQ5 (potassium voltage-gated channel subfamily Q member 5)
- JMJD1C (jumonji domain containing 1C)
- BACE2 (beta-secretase 2)
- RPS2 (ribosomal protein S2)
- ZMIZ1 (zinc finger MIZ-type containing 1)
- TAF1 (TATA-box binding protein associated factor 1)
- CDK19 (cyclin dependent kinase 19)
- MMP12 (matrix metallopeptidase 12)
- PMM2 (phosphomannomutase 2)
- CDK13 (cyclin dependent kinase 13)
- RERE (arginine-glutamic acid dipeptide repeats)
- PRELID2 (PRELI domain containing 2)
- AUTS2 (activator of transcription and developmental regulator AUTS2)
- MDGA2 (MAM domain containing glycosylphosphatidylinositol anchor 2)
- USP53 (ubiquitin specific peptidase 53)
- PPP2R3A (protein phosphatase 2 regulatory subunit B''alpha)
- HNRNPU (heterogeneous nuclear ribonucleoprotein U)
- EXOC4 (exocyst complex component 4)
- CTTN (cortactin)
- CTNNA1 (catenin alpha 1)
- CCDC91 (coiled-coil domain containing 91)
- ATXN7 (ataxin 7)
- IFI44L (interferon induced protein 44 like)
- ARHGAP5 (Rho GTPase activating protein 5)
- NGLY1 (N-glycanase 1)
- AGAP1 (ArfGAP with GTPase domain, ankyrin repeat and PH domain 1)
- CLTC (clathrin heavy chain)
- ERC2 (ELKS/RAB6-interacting/CAST family member 2)
- ELF2 (E74 like ETS transcription factor 2)
- SETD5 (SET domain containing 5)
- KLC1 (kinesin light chain 1)
- SBF2 (SET binding factor 2)
- IFIT3 (interferon induced protein with tetratricopeptide repeats 3)
- CHD1 (chromodomain helicase DNA binding protein 1)
- PCBP3 (poly(rC) binding protein 3)
- UBE2E2 (ubiquitin conjugating enzyme E2 E2)
- STAG2 (STAG2 cohesin complex component)
- RABGEF1 (RAB guanine nucleotide exchange factor 1)
- TANC1 (tetratricopeptide repeat, ankyrin repeat and coiled-coil containing 1)
- KDM4C (lysine demethylase 4C)
- HDAC8 (histone deacetylase 8)
- PCNX1 (pecanex 1)
- HSPA8 (heat shock protein family A (Hsp70) member 8)
- PEAK1 (pseudopodium enriched atypical kinase 1)
- BRAF (B-Raf proto-oncogene, serine/threonine kinase)
- PRKD1 (protein kinase D1)
- ARID1B (AT-rich interaction domain 1B)
- TMTC2 (transmembrane O-mannosyltransferase targeting cadherins 2)
- SOS1 (SOS Ras/Rac guanine nucleotide exchange factor 1)
- ANKHD1 (ankyrin repeat and KH domain containing 1)
- UBR5 (ubiquitin protein ligase E3 component n-recognin 5)
- FRS2 (fibroblast growth factor receptor substrate 2)
- LCORL (ligand dependent nuclear receptor corepressor like)
- ITCH (itchy E3 ubiquitin protein ligase)
- NR6A1 (nuclear receptor subfamily 6 group A member 1)

Decreased expression (100):
- VIM (vimentin)
- GAPDH (glyceraldehyde-3-phosphate dehydrogenase)
- MT2A (metallothionein 2A)
- TMSB10 (thymosin beta 10)
- RPLP1 (ribosomal protein lateral stalk subunit P1)
- ICAM1 (intercellular adhesion molecule 1)
- RPL35A (ribosomal protein L35a)
- FTL (ferritin light chain)
- RPL23 (ribosomal protein L23)
- EIF1 (eukaryotic translation initiation factor 1)
- RPS6 (ribosomal protein S6)
- FN1 (fibronectin 1)
- EEF2 (eukaryotic translation elongation factor 2)
- CCND1 (cyclin D1)
- TM4SF1 (transmembrane 4 L six family member 1)
- RPL34 (ribosomal protein L34)
- PABPC1 (poly(A) binding protein cytoplasmic 1)
- RPS3 (ribosomal protein S3)
- RPL12 (ribosomal protein L12)
- LOC112694756 (uncharaterized LOC112694756)
- PHLDA1 (pleckstrin homology like domain family A member 1)
- PGK1 (phosphoglycerate kinase 1)
- RPS21 (ribosomal protein S21)
- RPL19 (ribosomal protein L19)
- CXCL8 (C-X-C motif chemokine ligand 8)
- PKM (pyruvate kinase M1/2)
- POTEF (POTE ankyrin domain family member F)
- RPS23 (ribosomal protein S23)
- ANKRD1 (ankyrin repeat domain 1)
- MT1X (metallothionein 1X)
- ACTG1 (actin gamma 1)
- NDRG1 (N-myc downstream regulated 1)
- HSP90AA1 (heat shock protein 90 alpha family class A member 1)
- RPS8 (ribosomal protein S8)
- SERPINE2 (serpin family E member 2)
- RPS19 (ribosomal protein S19)
- RACK1 (receptor for activated C kinase 1)
- RPL31 (ribosomal protein L31)
- RPS14 (ribosomal protein S14)
- RPS29 (ribosomal protein S29)
- RPL32 (ribosomal protein L32)
- RPLP2 (ribosomal protein lateral stalk subunit P2)
- ANGPTL4 (angiopoietin like 4)
- S100A9 (S100 calcium binding protein A9)
- RPS5 (ribosomal protein S5)
- RPS20 (ribosomal protein S20)
- TFPI2 (tissue factor pathway inhibitor 2)
- RPL36 (ribosomal protein L36)
- RPS13 (ribosomal protein S13)
- FRMD5 (FERM domain containing 5)
- HMGA1 (high mobility group AT-hook 1)
- SERPINE1 (serpin family E member 1)
- ERO1A (endoplasmic reticulum oxidoreductase 1 alpha)
- SQSTM1 (sequestosome 1)
- ENO1 (enolase 1)
- NAV2 (neuron navigator 2)
- S100A6 (S100 calcium binding protein A6)
- RPL27 (ribosomal protein L27)
- AHNAK (AHNAK nucleoprotein)
- LGALS1 (galectin 1)
- RPLP0 (ribosomal protein lateral stalk subunit P0)
- VDAC1 (voltage dependent anion channel 1)
- TUBB (tubulin beta class I)
- TXNRD1 (thioredoxin reductase 1)
- IER3 (immediate early response 3)
- LGALS3BP (galectin 3 binding protein)
- RPL28 (ribosomal protein L28)
- ANXA2 (annexin A2)
- CD44 (CD44 molecule (IN blood group))
- SFTPA2 (surfactant protein A2)
- SLC38A1 (solute carrier family 38 member 1)
- APOD (apolipoprotein D)
- RPS16 (ribosomal protein S16)
- GNAI2 (G protein subunit alpha i2)
- PLOD2 (procollagen-lysine,2-oxoglutarate 5-dioxygenase 2)
- LAMTOR5 (late endosomal/lysosomal adaptor, MAPK and MTOR activator 5)
- LMNA (lamin A/C)
- RPS4X (ribosomal protein S4 X-linked)
- EGR1 (early growth response 1)
- RPL8 (ribosomal protein L8)
- MARCKS (myristoylated alanine rich protein kinase C substrate)
- CTSB (cathepsin B)
- SERPINA3 (serpin family A member 3)
- RPL35 (ribosomal protein L35)
- ATP5F1E (ATP synthase F1 subunit epsilon)
- WWTR1 (WW domain containing transcription regulator 1)
- TOMM20 (translocase of outer mitochondrial membrane 20)
- NUCKS1 (nuclear casein kinase and cyclin dependent kinase substrate 1)
- EXT1 (exostosin glycosyltransferase 1)
- RPS27 (ribosomal protein S27)
- RPL5 (ribosomal protein L5)
- RPL11 (ribosomal protein L11)
- PLEC (plectin)
- RPL17-C18orf32 (RPL17-C18orf32 readthrough)
- MAP1LC3B (microtubule associated protein 1 light chain 3 beta)
- S100A10 (S100 calcium binding protein A10)
- RPS11 (ribosomal protein S11)
- TSC22D2 (TSC22 domain family member 2)
- EIF4A1 (eukaryotic translation initiation factor 4A1)
- UBA52 (ubiquitin A-52 residue ribosomal protein fusion product 1)
